Gene set: GSE120370_4_v_6_thrombin_mouse
Species: Mus musculus (genes given as human orthologs)
Database: Harmonizome dataset RummaGEO Drug Perturbation Signatures
Description: kpc par1 ko1 control strain c57bl/6 kras g12d trp53 r172h elas creer f2r ko 24h vehicle pancreatic ductal adenocarcinoma cell line vs kpc par1 ko1 thrombin strain c57bl/6 kras g12d trp53 r172h elas creer f2r ko 24h 1u/ml pancreatic ductal adenocarcinoma cell line (RummaGEO, )
Study: GSE120370
Link: https://rummageo.com/term-search?q=GSE120370
Set type: drug perturbation
Association: gene-drug perturbation associations by differential expression of gene following drug perturbation
Measurement: gene expression by RNA-seq

Decreased expression (1):
- PSMA4 (proteasome 20S subunit alpha 4)
